Organism: Homo sapiens
Source: Harmonizome dataset NIBR DRUG-seq U2OS MoA Box Gene Expression Profiles
Set type: drug perturbation
Association: gene-drug perturbation associations by differential expression of gene following drug perturbation
Measurement: gene expression by RNA-seq

Increased expression (8):
PTGS2, APRT, C19orf33, S100A11, RPS13, FKBP1A, PPDPF, NDUFB11

Decreased expression (4):
SLC29A4 TAF4 DNAJC5 SRGAP2

Set: CC-01-PR23_0.1uM
Dose=0.1uM, Saredutant, Tachykinin NK2 Antagonists targeting TACR2 (Novartis, 104974)
Link: https://pubchem.ncbi.nlm.nih.gov/compound/104974
